cefotiam-2458
Homo sapiens, Harmonizome dataset CMAP Signatures of Differentially Expressed Genes for Small Molecules

Set type: small molecule perturbation
Association: gene-small molecule associations by differential expression of gene following small molecule perturbation
Measurement: gene expression by microarray

Increased expression (99):
- ABCA2 (ATP binding cassette subfamily A member 2)
- ACVR1B (activin A receptor type 1B)
- AGGF1 (angiogenic factor with G-patch and FHA domains 1)
- ALDH1L1 (aldehyde dehydrogenase 1 family member L1)
- ANKRD12 (ankyrin repeat domain 12)
- APLP2 (amyloid beta precursor like protein 2)
- ARHGAP44 (Rho GTPase activating protein 44)
- ATP13A2 (ATPase cation transporting 13A2)
- ATXN2L (ataxin 2 like)
- AURKA (aurora kinase A)
- BCL2L1 (BCL2 like 1)
- BUB1 (BUB1 mitotic checkpoint serine/threonine kinase)
- CAMKK2 (calcium/calmodulin dependent protein kinase kinase 2)
- CCDC57 (coiled-coil domain containing 57)
- CCDC71 (coiled-coil domain containing 71)
- CDC14A (cell division cycle 14A)
- CDC25C (cell division cycle 25C)
- CREBZF (CREB/ATF bZIP transcription factor)
- CRIM1 (cysteine rich transmembrane BMP regulator 1)
- CSF2RA (colony stimulating factor 2 receptor subunit alpha)
- DHRS9 (dehydrogenase/reductase 9)
- DNMT3A (DNA methyltransferase 3 alpha)
- DSPP (dentin sialophosphoprotein)
- ECE1 (endothelin converting enzyme 1)
- EIF1 (eukaryotic translation initiation factor 1)
- ENTPD7 (ectonucleoside triphosphate diphosphohydrolase 7)
- EWSR1 (EWS RNA binding protein 1)
- EXOC5 (exocyst complex component 5)
- F5 (coagulation factor V)
- FCMR (Fc mu receptor)
- GABARAPL1 (GABA type A receptor associated protein like 1)
- GNAQ (G protein subunit alpha q)
- GOSR2 (golgi SNAP receptor complex member 2)
- GPR153 (G protein-coupled receptor 153)
- HERC4 (HECT and RLD domain containing E3 ubiquitin protein ligase 4)
- HPGD (15-hydroxyprostaglandin dehydrogenase)
- HSP90B1 (heat shock protein 90 beta family member 1)
- HSPA13 (heat shock protein family A (Hsp70) member 13)
- IDI2-AS1 (IDI2 antisense RNA 1)
- IGHM (immunoglobulin heavy constant mu)
- IQCE (IQ motif containing E)
- JPT2 (Jupiter microtubule associated homolog 2)
- KAT8 (lysine acetyltransferase 8)
- KCND3 (potassium voltage-gated channel subfamily D member 3)
- LEFTY1 (left-right determination factor 1)
- MAP3K6 (mitogen-activated protein kinase kinase kinase 6)
- MAPK8IP3 (mitogen-activated protein kinase 8 interacting protein 3)
- MBTD1 (mbt domain containing 1)
- MCAM (melanoma cell adhesion molecule)
- MOGAT2 (monoacylglycerol O-acyltransferase 2)
- MYL10 (myosin light chain 10)
- MYOZ2 (myozenin 2)
- NCOR2 (nuclear receptor corepressor 2)
- NEK9 (NIMA related kinase 9)
- NOX1 (NADPH oxidase 1)
- NUP160 (nucleoporin 160)
- NXT2 (nuclear transport factor 2 like export factor 2)
- OCRL (OCRL inositol polyphosphate-5-phosphatase)
- OMD (osteomodulin)
- OSGEPL1 (O-sialoglycoprotein endopeptidase like 1)
- PAFAH2 (platelet activating factor acetylhydrolase 2)
- PCDHGA8 (protocadherin gamma subfamily A, 8)
- PLCD1 (phospholipase C delta 1)
- PLK4 (polo like kinase 4)
- PSMB2 (proteasome 20S subunit beta 2)
- PTBP3 (polypyrimidine tract binding protein 3)
- PTGDS (prostaglandin D2 synthase)
- PTPN12 (protein tyrosine phosphatase non-receptor type 12)
- PTPN2 (protein tyrosine phosphatase non-receptor type 2)
- RAB6A (RAB6A, member RAS oncogene family)
- RNF6 (ring finger protein 6)
- ROCK2 (Rho associated coiled-coil containing protein kinase 2)
- RPGRIP1L (RPGRIP1 like)
- RPH3A (rabphilin 3A)
- RPL10L (ribosomal protein L10 like)
- RTEL1 (regulator of telomere elongation helicase 1)
- RXRB (retinoid X receptor beta)
- SC5D (sterol-C5-desaturase)
- SIGLEC7 (sialic acid binding Ig like lectin 7)
- SIL1 (SIL1 nucleotide exchange factor)
- SLC16A3 (solute carrier family 16 member 3)
- SLC6A6 (solute carrier family 6 member 6)
- SLC7A11 (solute carrier family 7 member 11)
- SMAD5 (SMAD family member 5)
- SOS2 (SOS Ras/Rho guanine nucleotide exchange factor 2)
- SS18 (SS18 subunit of BAF chromatin remodeling complex)
- ST8SIA4 (ST8 alpha-N-acetyl-neuraminide alpha-2,8-sialyltransferase 4)
- STAB1 (stabilin 1)
- TAC3 (tachykinin precursor 3)
- TNS1 (tensin 1)
- TSC22D3 (TSC22 domain family member 3)
- TSC22D4 (TSC22 domain family member 4)
- UBTF (upstream binding transcription factor)
- UTP18 (UTP18 small subunit processome component)
- VGF (VGF nerve growth factor inducible)
- ZEB1 (zinc finger E-box binding homeobox 1)
- ZFHX2 (zinc finger homeobox 2)
- ZMYND8 (zinc finger MYND-type containing 8)
- ZNF44 (zinc finger protein 44)

Decreased expression (97):
AMPH, AOPEP, ARID3B, ARSB, BGLAP, BHMT2, CAMK4, CAMKMT, CBX7, CDK3, CDKL3, CEACAM4, CHML, CIC, CNTLN, COLQ, COX6A2, EPHB6, ERCC4, FCHO1, FKBP5, FKBP9, FOXRED2, FZD4, GK2,
GNRH1, GPR15, GPX2, GRB7, GRIP2, H1-6, H2AC13, H2BC15, H3C2, HAAO, HAMP, IFT70A, IHH, INPPL1, IQCC, IQSEC2, KLHL36, LGALS4, LOC729164, LRCH1, LY6D, LY6G6C, MAPK10, MCC, MCTP2,
MDM4, MMP3, MYOZ1, NECTIN2, NEUROD4, NPY4R, NXPH4, PDE12, PGGHG, PGP, PIP5K1C, PODXL2, PRDM1, PRR14L, PRSS53, PTPRS, QPCTL, QTRT1, RAB3A, RAP1GAP2, RASAL1, REC8, RNF2, SCN10A, SGCG,
SIT1, SLC5A2, SOX12, STX1A, TCTN2, TMC5, TMEM209, TRMT44, TSPYL2, TTLL1, USB1, USP27X, VEZT, VNN2, VPS50, VPS9D1, VSIG10, ZCWPW1, ZDHHC14, ZNF219, ZNF276, ZNF345
